Organism: Homo sapiens
Source: Enrichr library HDSigDB Human 2021
Set type: gene signatures collected for Huntington's disease research
Resource: https://www.hdinhd.org/

Genes (83):
ABCB11, ARPC2, ATP6V0A1, B2M, CCDC22, CCDC93, CD1D, COMMD9, COPA, COPE, COPG1, CTNNA1, CYP3A43, CYP3A5, CYP4F11, CYP4F12, CYP4F2, CYP4F3, DCTN2, DENND10, DENND10P1, EEA1, EIF2A, EIF4B, G3BP2,
GNAO1, GSTT1, HACD3, HAGH, HDLBP, HNRNPC, HNRNPCL1, HNRNPCL2, HNRNPCL4, HNRNPH1, HPX, HSD17B11, HSD17B13, HSD3B1, HSD3B2, LAMP1, LMAN1, MAL2, NSF, PGRMC1, PI4K2A, PIGR, PRRC1, RAB10, RAB2A,
RAB6A, RAB6C, RAB6D, RAB7A, RDH16, RHOA, RPL13A, RPL3, RPL5, RPS13, RPS27, RPS27L, RPS28, RPS5, SCAMP1, SCAMP3, SCFD1, SEC22B, SEC24D, SEPHS2, SLC2A2, SNX27, STX12, TFRC, TM9SF4,
TTR, UFD1, WASH2P, WASH3P, WASH4P, WASH6P, WASHC1, WASHC3

Gene set: Early Endosome Protein Composition PMID16615899
Study: PMID:16615899
